# Idarubicin (hydrochloride)_NCI-H661

Organism: Homo sapiens
Source: Harmonizome dataset Tahoe Therapeutics Tahoe 100M Perturbation Atlas
Set type: drug perturbation
Association: gene-drug perturbation associations by differential expression of gene following drug perturbation
Measurement: gene expression by RNA-seq

Idarubicin (hydrochloride) perturbation in NCI-H661 cell line (Tahoe Therapeutics)

Increased expression (100):
HCN1 ZFAND3 GREB1L MKI67 PCLO PEG10 H1-0 SCAF11 NHSL1 TOP2A NSUN6 MED13L NCAM2 VIM COL3A1 PRIM2 DST RABGAP1L RPS6 GAPDH DNAH14 SAMD4B MBD5 SRRM2 CCDC88A
GARS1 ZC3H12B NAP1L1 CENPF PROS1 ABI2 TUBA1B ANKRD12 B4GALT5 BNIP3 ITGAV SYNE2 TENM3 MAP4 NBEAL1 ATXN1 GOLIM4 CDH19 HMGB2 BRWD1 SMG7 MYO10 PHF3 PRRC2C NUCKS1
CUL4B ELF2 BAIAP2L1 ARHGAP24 MAP4K4 BLTP1 TXNRD1 BAZ2A RICTOR EEF1G FAF1 EIF2S3 PDS5A RPS6KC1 TTC28 SRGAP1 BRCA2 RPS2 SMC1A TNRC6A COG6 HMGA2 CDC42BPA BBX BRCA1
FOXP2 SLC25A12 NDC80 TAS2R14 GSE1 BPTF NAA15 PNISR KIF18B RFPL4B PPIG CCDC102B SPAG9 EIF1 PARD3 APBA1 NFE2L2 NBEA MAML2 WASL ERC2 THOC1 MCTP1 STAT1 N4BP2L2

Decreased expression (100):
- IMMP2L (inner mitochondrial membrane peptidase subunit 2)
- ERBB4 (erb-b2 receptor tyrosine kinase 4)
- HDAC9 (histone deacetylase 9)
- POLR2A (RNA polymerase II subunit A)
- COL11A1 (collagen type XI alpha 1 chain)
- HSPA5 (heat shock protein family A (Hsp70) member 5)
- LRRC4C (leucine rich repeat containing 4C)
- PABPC1 (poly(A) binding protein cytoplasmic 1)
- HNRNPA2B1 (heterogeneous nuclear ribonucleoprotein A2/B1)
- TRPS1 (transcriptional repressor GATA binding 1)
- CSMD3 (CUB and Sushi multiple domains 3)
- PPP1R12A (protein phosphatase 1 regulatory subunit 12A)
- POTEF (POTE ankyrin domain family member F)
- PGAP1 (post-GPI attachment to proteins inositol deacylase 1)
- HS3ST5 (heparan sulfate-glucosamine 3-sulfotransferase 5)
- HSP90AA1 (heat shock protein 90 alpha family class A member 1)
- ADGRL2 (adhesion G protein-coupled receptor L2)
- PDIA3 (protein disulfide isomerase family A member 3)
- YES1 (YES proto-oncogene 1, Src family tyrosine kinase)
- TUT4 (terminal uridylyl transferase 4)
- TBL1XR1 (TBL1X/Y related 1)
- ADGRL3 (adhesion G protein-coupled receptor L3)
- MEIS2 (Meis homeobox 2)
- TSC22D2 (TSC22 domain family member 2)
- USP9X (ubiquitin specific peptidase 9 X-linked)
- ROBO1 (roundabout guidance receptor 1)
- ADGRV1 (adhesion G protein-coupled receptor V1)
- PCDH9 (protocadherin 9)
- INTS6 (integrator complex subunit 6)
- CTNNA2 (catenin alpha 2)
- MRPS6 (mitochondrial ribosomal protein S6)
- SMG1 (SMG1 nonsense mediated mRNA decay associated PI3K related kinase)
- SF3B1 (splicing factor 3b subunit 1)
- BACH2 (BACH transcriptional regulator 2)
- RAPGEF2 (Rap guanine nucleotide exchange factor 2)
- CADM2 (cell adhesion molecule 2)
- TFRC (transferrin receptor)
- GLS2 (glutaminase 2)
- ZEB2 (zinc finger E-box binding homeobox 2)
- MACF1 (microtubule actin crosslinking factor 1)
- ANKRD33B (ankyrin repeat domain 33B)
- ANXA1 (annexin A1)
- RBM20 (RNA binding motif protein 20)
- EMP1 (epithelial membrane protein 1)
- PHLPP1 (PH domain and leucine rich repeat protein phosphatase 1)
- PTGES3 (prostaglandin E synthase 3)
- JARID2 (jumonji and AT-rich interaction domain containing 2)
- IQGAP1 (IQ motif containing GTPase activating protein 1)
- ADAM9 (ADAM metallopeptidase domain 9)
- PPP2R3C (protein phosphatase 2 regulatory subunit B''gamma)
- RAD21 (RAD21 cohesin complex component)
- TMSB4X (thymosin beta 4 X-linked)
- ARIH1 (ariadne RBR E3 ubiquitin protein ligase 1)
- YWHAZ (tyrosine 3-monooxygenase/tryptophan 5-monooxygenase activation protein zeta)
- P4HB (prolyl 4-hydroxylase subunit beta)
- NPM1 (nucleophosmin 1)
- NRG1 (neuregulin 1)
- P4HA1 (prolyl 4-hydroxylase subunit alpha 1)
- HSPD1 (heat shock protein family D (Hsp60) member 1)
- RPL11 (ribosomal protein L11)
- ZFPM2 (zinc finger protein, FOG family member 2)
- SCFD1 (sec1 family domain containing 1)
- UBR5 (ubiquitin protein ligase E3 component n-recognin 5)
- ITGB1 (integrin subunit beta 1)
- CAMTA1 (calmodulin binding transcription activator 1)
- PBX3 (PBX homeobox 3)
- ANKHD1 (ankyrin repeat and KH domain containing 1)
- ATP2A2 (ATPase sarcoplasmic/endoplasmic reticulum Ca2+ transporting 2)
- TNRC6B (trinucleotide repeat containing adaptor 6B)
- ATXN2 (ataxin 2)
- ARL6IP1 (ARL6 interacting reticulophagy regulator 1)
- EIF4G2 (eukaryotic translation initiation factor 4 gamma 2)
- SRP72 (signal recognition particle 72)
- ZNF608 (zinc finger protein 608)
- CAP1 (cyclase associated actin cytoskeleton regulatory protein 1)
- ZSWIM6 (zinc finger SWIM-type containing 6)
- IGF2 (insulin like growth factor 2)
- PAFAH1B1 (platelet activating factor acetylhydrolase 1b regulatory subunit 1)
- TENM2 (teneurin transmembrane protein 2)
- ACTG1 (actin gamma 1)
- PARD3B (par-3 family cell polarity regulator beta)
- YWHAE (tyrosine 3-monooxygenase/tryptophan 5-monooxygenase activation protein epsilon)
- KDM3A (lysine demethylase 3A)
- VCL (vinculin)
- RPS24 (ribosomal protein S24)
- SLIT2 (slit guidance ligand 2)
- APP (amyloid beta precursor protein)
- MKLN1 (muskelin 1)
- STRN3 (striatin 3)
- PLPP1 (phospholipid phosphatase 1)
- EIF3H (eukaryotic translation initiation factor 3 subunit H)
- ZMYM2 (zinc finger MYM-type containing 2)
- GNB1 (G protein subunit beta 1)
- CDK13 (cyclin dependent kinase 13)
- HMGA1 (high mobility group AT-hook 1)
- KDM5B (lysine demethylase 5B)
- ANK2 (ankyrin 2)
- PTK2 (protein tyrosine kinase 2)
- SYT1 (synaptotagmin 1)
- TEAD1 (TEA domain transcription factor 1)
